Organism: Homo sapiens
Source: Harmonizome dataset LINCS L1000 CMAP Signatures of Differentially Expressed Genes for Small Molecules
Set type: small molecule perturbation
Association: gene-small molecule associations by differential expression of gene following small molecule perturbation
Measurement: gene expression by L1000 assay

Increased expression (85):
1060P11.3 AIM2 ALAS1 ANPEP ARHGEF2 ARPC4 ASNS ASS1 ATF5 ATP2B1 BPIFA1 BPTF C1QB CA2 CBS CCND3 CD163 CD55 CDKN1A CTSB CTSL CYBA DDIT3 DDIT4 DENND1B
DMBT1 DNAJB1 DNAJB2 DPP4 DUSP6 ELOVL6 ETV1 ETV5 FCGR1BP FRY FTH1 GALE GDF15 GLG1 GSTZ1 HMOX1 HSPA1A HSPA6 HSPA8 HSPH1 INHBE KCNJ2 KYNU LAMP3 LPAR2
MBD4 MED1 MLLT11 MTHFD2 NEAT1 NIBAN1 NPC1 P4HTM PCK2 PHGDH PLD3 PRKAR1A PRRC2C PTP4A1 RXYLT1 SCG5 SLC22A1 SLC3A2 SLC7A11 SPR SQSTM1 STXBP1 TGOLN2 TPP1 TPR
TRA2A TRIB3 TXNRD1 WARS1 WIF1 WNK1 XIST XPOT ZNF638 ZNF91

Decreased expression (168):
RCAN1, CBR3, PGAM1, KLF6, SFRP4, CD59, MYC, LGR5, SLC26A2, TMOD1, NREP, ARHGDIB, FAM171A1, NXN, JUN, UBE2E1, MMP10, NPR3, BHLHE41, NFKBIA, PEG10, ACKR3, GATA6, CSRP2, SELE,
PDLIM3, CAP2, BIRC3, SDC2, ADAMTS1, TMEM14B, IL32, HES1, IGKC, AMD1, TNFAIP3, PDZRN3, ILK, CXCL12, H1-2, HILPDA, TGFB2, TUFT1, PMEPA1, PTGER4, CNN3, AUTS2, DDX3Y, ACTN4, GPRC5A,
RSU1, CYC1, GADD45B, S100A9, RHOB, ENO1, MMP12, CD200, CAV2, FKBP14, CYB5A, FABP7, IL6ST, FLNB, CEACAM5, CDH11, MMP7, IDH2, ANXA3, CLIC5, SLC2A5, SERPINE2, GBP1, EGF, GTPBP4,
CNN1, LMCD1, SPINK1, SULF1, SMAD7, OLFM4, APOD, ACAT2, HNRNPD, STMN1, SAMSN1, MBNL1, PGK1, IGFBP5, SPON1, CAV1, MARCKS, DEPP1, FTSJ1, CDA, HOXA10, ACTA2, GJA1, TPM4, HNRNPDL,
ACTC1, PLOD2, LUM, JCHAIN, F2RL1, SEC23A, CD24, PALLD, SOX4, BNIP3L, PXDN, FHL1, RNASE4, IER3, LOC100505650, MYLK, LOXL1, NDRG1, SNRPB, CCL2, GSTM3, PAFAH1B3, BNIP3, CFLAR, IGHM,
EDN1, DPYSL3, CALD1, H2BC12, KRT19, PRAME, PDLIM1, ENPP2, SLC26A3, MATN2, PGM1, CYTH1, SCGB1D2, DLD, THBS1, IGFBP3, WWTR1, KRT6B, TPM1, TACC1, PLN, MGP, NFIL3, TLE4, PAICS,
LOX, DENND5A, MECOM, NMT2, RPL37A, PLCB1, NEDD9, PLA2G2A, EGLN3, CASP7, TACSTD2, ATXN1, TSPAN6, PRSS23, F2R, TUBB, TM4SF1, CCDC85B

Gene set: BRD-K10882151_BO2 (inhibits RAD51)_HA1E_24.0_h_40.0_um
